# CPC006 HT115 6H-BRD-K26664453-10.0

Organism: Homo sapiens
Source: Enrichr library LINCS L1000 Chem Pert
Set type: genes differentially expressed after treatment with a drug or compound
Resource: https://clue.io/

Up-regulated or higher (96):
AAMDC ADH5 AIPL1 ALDH7A1 AMDHD2 ANGEL2 ANXA2P1 ANXA2P2 APAF1 APMAP ARHGAP28 ARHGEF3 ASB4 ASMTL ASRGL1 ATXN2L BAZ2A BCL7A BICD2 BNIP3 CARMIL1 CCND2 CCR9 CD44 CDC14A
CDC14B CDH3 CDK12 CEP104 CGA CHMP4A CPNE6 CTNNAL1 CTRB2 DDR2 DNAJC6 DPF2 DSN1 EHD1 ERAP1 FOSL2 FUBP1 GABBR2 GCLC GJB3 HEY1 HLA-DRA HLF HUNK HUS1
IDH3A IGHM IL13RA1 IL17RB IL22RA1 IPPK ITGA4 ITGB5 ITGB6 ITPR1 KAT7 KCNF1 KDM4A KLF9 MAP2K2 MEAK7 MOG MPP3 MTCL1 NCR3 NFATC4 NFKBIB NOSIP NRG1 P2RY13
P2RY14 P2RY2 PAGR1 PCGF2 PTGDR RBCK1 RPA2 RRAGA SORBS3 TAF1A TANC2 TAPBPL TAX1BP1 TCERG1 TFEB TM4SF1 TMEM230 TPI1 UCP3 UTP14A ZNHIT2

Down-regulated or lower (54):
ABCF3, ADD3, ADRB3, AGGF1, AK2, AP1M2, APOA1, ARHGAP12, ARPC2, ATF5, ATXN7L1, AURKA, BFAR, BHMT2, BMAL1, BMP2K, BTC, CDK4, CDKL5, CHST3, COL11A2, COPB2, CPNE6, DAXX, DCUN1D4,
DHRS2, DNAH3, DRD1, ESS2, EYA2, FAM174B, FN1, GPAA1, HLA-DMA, HLF, HLTF, HTATSF1, IL21R, INVS, KDM4C, KIF1B, KRT5, LIPA, MELK, NGRN, NR5A2, NTRK2, PHGDH, PTK2B, PXN,
RAD9A, RETREG2, RNF34, UBE2J1
